Tert-Butylphenyl Organophosphate Flame Plasticizer GSE155435 1
Mus musculus, Enrichr library RNAseq Automatic GEO Signatures Mouse

Study: GSE155435
Set type: genes differentially expressed between conditions of a GEO RNA-seq study

Up-regulated or higher (250):
Lig3, Arl5b, Fam199x, Ctif, Wdr26, Gli3, Ppp2r3a, Mia3, Vcpip1, Kif16b, Socs4, Hipk2, Snai2, Sash1, Bach2, Zyg11b, Asxl3, Fam171b, Mtdh, Cask, Slc38a2, Tnks, Tnpo1, Tet1, Wdr7,
Tenm3, Bbx, Pum2, C1galt1, Bnc2, Lrrn1, Sema5a, Rhobtb3, Mex3b, Hs2st1, Hpse2, Epha7, Ncoa2, Tanc2, Golga3, Map1b, Dpy19l4, Dach1, Zbtb39, Lysmd3, Gsk3b, Nhsl2, Cep350, Arhgap5, Apaf1,
Mme, Manea, Zbtb37, Hectd1, Myo9a, Zfp236, Dnmt3a, Bpnt2, Vps13a, Iws1, Eif5a2, Ids, Kctd12, Aff1, Arid5b, Bmpr1a, Glce, Hdac9, Smcr8, Pcdh7, Osbpl8, Tcf12, Pcdhga12, Twsg1, Pcdhgb1,
Lrrc58, Zswim6, Pcdh19, Ipo7, Tulp4, Usp9x, Cdh6, Slf2, Zfp597, Atp7a, Ccdc186, Eya4, Usp32, Unc5c, Rnf214, Tmed7, Lifr, Fat3, Ulk2, Lrp12, Plxna4, Kif5b, B230219D22Rik, Pdzd8, Tgfbr1,
Rasa1, Ssr3, Zfx, Myo1b, Ubn1, Daam1, Glcci1, Lims1, Cog5, Man1a2, Glg1, Zbtb41, Setd7, Tax1bp1, Rnf150, Itga8, N4bp1, Arhgap32, Btbd7, Marchf6, Wwp1, Tmem106b, Ggcx, Brd10, Esyt2,
Homer1, Tmem26, Gabrb2, Hipk1, Robo1, Vcl, Glrb, Utrn, Atp13a3, Psd3, Epha4, Uba6, Pnpla8, Dse, Adgrl3, Csgalnact2, Zfp608, Trip12, Gfpt1, Zfp704, Flrt2, Sel1l, Wnk1, Secisbp2l, Pwwp3b,
Erbin, Ppp1r12a, Rab30, Cdh11, Slc60a1, Ppp4r2, Tasor2, Prkci, Xiap, Tril, Lmbrd2, Zfhx4, Zfp148, Ino80d, Fam91a1, Myo5a, Wdfy2, Foxn3, Ptk2, Ube3a, Usp34, Sec23a, Ptbp3, Pag1, Gata4,
Cdon, Smad5, Pygo1, Cemip2, Bmi1, Zbtb1, Setbp1, Ccdc50, Pcdhac2, Lpgat1, Hspa13, Inhba, Zfp871, Osbpl3, Trp53inp1, Adgrl2, Aff4, Alg10, Tmem263, Tox3, Pja2, Rc3h1, Oxr1, Opa1, Ro60,
Galnt5, Gpam, Ccser2, Alcam, Apbb2, Aak1, Apc, Tm9sf3, Ptar1, Fzd8, Fndc3a, Cbfa2t2, Zc3hav1l, Rabgap1l, Med13, Tle4, Cyld, Bend4, Klhl11, Dpp8, Stag1, Ppm1l, Trp53inp2, Tmem200c, Col25a1,
N4bp2, Stox2, Gpc6, Edem3, Cggbp1, Epm2aip1, Itgb3, Ndnf, Slc8a1, Mtfr1, Zfp251, Golim4, Zfp354c, Nedd4, Nr2c2, Gpr63, Abl2, Slc2a13, Dennd1b, Tmem184c, Mib1, Sipa1l2, Sesn3, Cltc, Xpo4

Down-regulated or lower (250):
2410004B18Rik, Abcg1, Abtb1, Adam5, Adora2a, Aim2, Alg13, Ambn, Ano1, Antkmt, Apod, Arg1, Arhgap15, Arhgap27, Arhgap9, Arrdc1, Arsi, Art3, Bad, Baiap2, Barx2, Batf3, Bcam, Bcl2, Bcl6b,
Bmp4, Bmp7, Bnip1, Bpifc, Brms1, Btla, C130074G19Rik, Card10, Ccnd1, Cd24a, Cd38, Cd83, Cdc42se1, Cdc50b, Cdca7l, Cenpw, Cfap298, Chek2, Churc1, Cldn3, Clic6, Cltb, Cmpk2, Colq, Cops5,
Coq6, Cox20, Cox6b2, Ctla2b, Ctxnd1, Cuedc1, Cx3cr1, Cxxc1, Cyp26a1, Cyp26b1, Cyp26c1, Cyth4, Dcaf4, Ddx28, Ddx39a, Depp1, Dhrs3, Dnaaf3, Efhd2, Eva1a, Extl1, Fam162a, Fam217a, Fam241b, Fcer2a,
Fcf1, Fgd3, Fgfr2, Fhdc1, Flt1, Fmo6, Foxc2, Foxd2, Foxf1, Fxyd7, Gimap4, Gli1, Gm4034, Gm45234, Gp1bb, Hck, Hcls1, Hes1, Hes5, Hhip, Hipk4, Hpcal1, Hs3st6, Hsd17b8, Icam2,
Idh3g, Ier2, Igfbp6, Kbtbd11, Kcnk2, Kcnu1, Kctd1, Kdg4, Mpp1, Kif26a, Krt35, Kti12, Lamtor2, Large2, Leng9, Lin7b, Lmo2, Lpl, Lsp1, Mafb, Malsu1, Map7d2, Mfge8, Mgst3, Micall2,
Mix23, Mok, Mov10, Mr1, Mrpl40, Mrps26, Mterf4, Mycl, Mycn, Myo1h, Naa10, Nckap5l, Ndufa13, Necab3, Ngfr, Nop56, Nos3, Notum, Npepl1, Nppc, Nr4a1, Nrtn, Nsg2, Nsun5, Ntan1,
Ntng2, Ntrk2, Nxt1, Oaz2, Pabpn1, Pafah1b3, Pam16l, Pcbp4, Pcif1, Pcolce, Pdlim4, Pex11a, Pex11g, Pgr, Phc2, Phkg2, Phlda1, Phyhip, Pla2g4c, Plekhj1, Plscr3, Pnck, Podnl1, Podxl, Polr2c,
Polr2h, Ppfibp2, Ppie, Prickle1, Psd2, Ptch1, Ptch2, Pthlh, Rab34, Rad9b, Ramp2, Rasgrf2, Rasgrp3, Rbck1, Rbm38, Rcor2, Rflnb, Rnf126, Rnf208, Rnps1, Rpp30, Runx2, Runx3, Sap30, Sct,
Sema7a, Serpinc1, Setd6, Sfrp5, Sh2d4a, Sh3bp1, Shd, Sinhcaf, Slc27a3, Slco2a1, Smarcd2, Smox, Smpd2, Sms, Snrpn, Sostdc1, Sox13, Ssu2, Strip2, Susd4, Syt2, Tagln2, Tbrg4, Tbx2, Tekt2,
Thap3, Thbd, Thsd1, Thsd4, Thy1, Tle5, Tmem158, Tmem256, Tmem44, Tmem79, Tomm7, Trappc5, Tspan18, Twf2, Twist2, Uck1, Ung, Ushbp1, Usp2, Usp50, Ust, Vmac, Vps72, Wnt9a, Zbtb8a
